Organism: Homo sapiens
Source: Enrichr library LINCS L1000 Chem Pert
Set type: genes differentially expressed after treatment with a drug or compound
Resource: https://clue.io/

Up-regulated or higher (94):
ABI2, ACTL7B, ACTL8, ADCK2, ADCY3, AIMP2, AKAP13, ANKRD27, AOX1, ARHGAP25, ARHGEF40, ASB1, ASB8, ASPN, ATP5MJ, ATP6V0E1, BMP15, BMP3, BTN3A1, CCHCR1, CD4, CD40, CD47, CD84, CDC14A,
CDKL5, CDKN1B, CGGBP1, CHIC2, CIC, CLDN9, COL4A6, COL5A1, COMT, CREM, CSNK1G1, CTTN, DAXX, DGCR11, DNAJC6, DOCK6, EIF4G1, EPB41L2, ERAP1, FAM50A, FBXO11, FCAR, FGF18, FOXO3, FRMPD4,
FUBP1, FUT9, GAPDH, GBE1, GGCX, GPATCH3, GPATCH8, GPLD1, GPX3, GRK3, GTF2A1, GUCA2B, H2AC16, HDLBP, HNRNPUL2, HOMER2, HYOU1, ITGB5, KCNJ1, KCNMA1, KLHDC8A, LHX1, LSM14A, LYRM1, NPRL3,
NRF1, NRG1, OXCT1, PGM5, PRAF2, PRUNE1, PSME2, PTGDR, PTMA, RETREG2, REX1BD, SLC35A1, SNX6, STAT5B, TFDP1, TIMM17B, TNFRSF4, TSC22D3, ZNF329

Down-regulated or lower (63):
ABCC6, ADSL, AGK, AKR1C1, AP1S1, APOC4, APOF, ARHGAP35, ARHGEF2, ASGR2, ATRX, B3GALT2, BAIAP3, BEX4, BGN, BRCA2, CABIN1, CCHCR1, CCNC, CDT1, CEP135, CHML, CHST3, CPNE6, EHD2,
ESR1, FASTKD5, FUT6, GABPB1, GMFB, GOLPH3, GUF1, HFE, HIC2, IARS2, IMPDH1, KCND3, KCNJ12, KCNQ3, KIAA0509, KLHL20, KLHL35, KRT31, LAMB4, LOC100170939, METTL4, MMP1, NALF2, NFIB, NOC2L,
NR2E3, PMS2P5, PPP2R5D, PTPRK, RECK, RPAP1, SLC38A6, SRCAP, TAF1A, TMT1A, WASHC3, XPNPEP1, ZWINT

Gene set: CPC003 VCAP 24H-podofilox-10.0
